Organism: Mus musculus
Source: Enrichr library Gene Perturbations from GEO
Set type: genes differentially expressed after knockdown, knockout, mutation or overexpression of the named gene
Resource: http://www.ncbi.nlm.nih.gov/geo/

Up-regulated or higher (287):
9530068E07Rik, Acad9, Actn1, Actn3, Adam8, Aebp2, Agap3, Akr1c13, Alas1, Angel2, Ank, Aplp2, App, Arf4, Arhgap1, Arl2bp, Armc10, Atf4, Atp6v0b, Atp6v1c1, Atp6v1h, AU020206, Azin1, Basp1, Bcl10,
Bhlhe40, Birc2, Blk, Blnk, Bmi1, Bnip3, Bnip3l, C9orf72, Cask, Casp4, Ccdc186, Ccdc50, Ccnb1ip1, Cd74, Cd83, Cdc42se2, Cdca7l, Cds2, Chordc1, Clic4, Clip1, Clk1, Clptm1, Cmbl, Cmtm6,
Cog6, Col5a2, Copa, Creld2, Csde1, Ctsh, Ctss, D430019H16Rik, Dcn, Ddx5, Dlg1, Dnajb1, Dock9, Dsg2, Dtx2, Dusp16, Eef1a1, Eef2, Eif1, Eif2s3y, Eif3c, Eif5, Elovl5, Eno1b, Eno2,
Entpd4, Erdr1x, Ero1a, Ero1b, Fam107b, Fosb, Fscn1, Ftl1-ps2, Gadd45b, Gas6, Gdi1, Ggta1, Gnai3, Grin2c, Grina, Gtf2a1, H2-DMb1, H2-DMb2, H2-Eb1, H2-K2, H2-M2, H2-M3, H2-Oa, H2-Ob, H2-Q2,
H2-Q8, Hagh, Hal, Hebp1, Hdc, Hif1a, Hsp90ab1, Hsp90b1, Hspa9, Dap, Ifi211, Ift25, Igkc, Igkv6-23, Igsf8, Il13, Il15ra, Il17ra, Il1r2, Il1rn, Inpp5b, Irf1, Irf4, Irf8, Itm2c,
Jarid2, Kit, Klc1, Klf6, Kpna3, Krt8, Krtcap2, Lamp1, Laptm5, Lima1, Llgl2, Ly75, Maoa, Marchf6, Mccc1, Mcl1, Mef2d, Mfhas1, Mif4gd, Mir142hg, Mrpl13, Msc, Msn, Mt1, Mt2,
Psap, Nampt, Nfkb1, Nfkb2, Npc2, Nsmce1, Nucb1, Nup54, Nup85, Pabpc1, Pabpn1, Parm1, Pfkl, Pgk1, Pgm2, Pim1, Pitpnc1, Pkia, Pla2g4a, Plp2, Plscr1, Pnp, Pnrc2, Polr2m, Ppp1r15a,
Ppp1r15b, Ppp3r1, Ppp6r3, Prkar1a, Prnp, Prpf6, Ptgs2, Ptk2b, Ptpn1, Ptpn13, Ptpn9, Pum2, Rac1, Rac2, Rack1, Rad21, Rad50, Rap1gap, Rbms1, Rela, Relb, Retreg1, Riok3, Rnf11, Zfp36,
Rnf145, Rnf181, Rnf19b, Rogdi, Rpl10, Rpl13, Rpl19, Rpl22l1, Rpl23a, Rpl28, Rpl3, Rpl34, Rpl6, Rpl8, Rplp0, Rps16-ps2, Rps17, Rps19, Rps23, Rps27rt, Rps28, Rps3, Rps5, Rps6, Rps7,
Rragc, S100a13, S100a3, S100a6, Samd4b, Sar1a, Saraf, Sbds, Selenof, Selenot, Septin9, Serpinb9, Serpini1, Sgpl1, Slc20a1, Slc25a36, Slc35b1, Slc3a2, Slc41a1, Slc7a7, Slco5a1, Smpdl3a, Snx10, Spib, Spop,
Sqstm1, Srgn, Srrt, Srsf2, Stat3, Stx7, STXBP3A, Sumo3, Surf4, Syngr2, Tango2, Tcf7, Tent5c, Timp3, Tkt, Tle3, Tmem165, Tmem176b, Tmpo, Tnfaip8, Tnfsf9, Tnip1, Tor1aip2, Lcp1, Traf6,
Trim28, Tspo, Ubc, Usp15, Utf1, Ybx1, Yipf1, Yipf4, Ywhaz, Zfand6, Zp2, Zwint

Down-regulated or lower (312):
Lgals4 Sypl1 Ewsr1 Dusp11 H2-K1 Penk Dnaaf10 Socs2 Plgrkt Rpl18 H3c14 Mela Marcksl1 Dnm1 Arpc3 Scd1 Cytip Ube2r2 Pomc Uqcrb Tuba1c Cd164 Apobec1 Hspa1b Snx3
Orm2 Ndufb5 Ly6d Pcbp1 Tmprss2 Idi1 Clu Gstm3 Igf2 Acaa1a Wfdc21 Psapl1 Tuba1b Dnaja1 Dusp1 Psmc6 Grcc10 Ctnnb1 Ptp4a1 Ldlr Dio1 Akr1a1 Jtb Crip1 Sprr2e
Actg1 Hspa8 Rbbp7 Prdx1 Apoc2 H2-T22 Hsph1 Sprr2a1 Tff3 C3 Atp6v1d Atp6v1e1 Pdhb LOC67527 Mthfs Cox7a2 Perp Dstn Ptma Aoc1 Ly6a Gstm1 Cnn3 Sprr1a Sprr2i
Ctsz Id2 Phyh Cd1d2 Scd2 Aire Apoe Ubb Rps24 Cox5b Rasd1 Atp5f1c Cd24a Camk2b Klk1b26 Hopx Sat1 Tmem119 Tnni1 Cxcl2 Klk1b1 Eif4a2 Igf1 Fabp9 Slpi
Cox6a1 Myl12b D17H6S56E-5 Trim25 Uqcrc2 Clca1 Ccl9 B2m Ctrb1 Ccl22 Ccl5 Atp5c1-ps Cd1d1 Ccl21a Rps11 Paxbp1 Sod1 Ifih1 Ang3 Gsta2 Ramac Acadm Ifrd1 Ubd Tomm7
Plpp1 Abcd3 Ptgr1 Atp5pf Mfge8 Vcp Vamp8 Krt10 Klk1b16 Ifi30 Pigr Cox17 Ifi47 Ppa1 Tsc22d1 Ifitm3 Gpx3 Dynll1 Osbpl5 H2ac6 Alox15 Cox7c Gm4354 H3f3a Rnasek
H19 Fos Nfkbiz Micos10 U2af2 Mt4 Egfbp2 Fth1 Fabp5 Ppia Apoa4 Krt7 Tacstd2 Polr2l Krt20 Klk1b9 Ptprf Mmp7 Rnaset2a Nherf1 Muc13 Ear2 Saa2 Sptssa Romo1
Larp4b Klf4 Dbnl Smad1 AW112010 Akirin2 Atp5mk H2-L Txn1 S100a11 Slc25a4 Klk1 Fezf2 Cdkn1c Calm2 Arglu1 Psma3 Calm1 Cst3 Atp6v0c Cldn7 Tubb6 Anxa3 Kctd12 Usp18
Sprr1b Calml4 Abcc3 Tmem176a Dppa3 Ubl5 Itm2b Wfdc18 Gatm Rab11a Nrep Spg21 Fabp2 Spp1 Ndufa5 Cox6c Anxa4 Il11ra3 Rgs16 Cltc Gm6570 Col7a1 Grpel2 Vmp1 Nupr1
Mucl2 Cd14 Chd4 Camp Dsp Cyp4v3 Suclg1 Samhd1 Jund Ldha Arpc2 Gng5 Ywhaq Ces1d Cadps Rab24 Laptm4b Igfbp6 Gtf2f1 Ctsl Asprv1 Serping1 Serpinb2 Pisd Ins1
S100a8 Acaa1b Pdcd4 H3f3b Ly6c1 Ldhb Mdh2 Ly6g Slc31a1 Sprr2f Sgk1 H2bc4 Nipsnap2 Krt77 Rpl7 Plet1 Cyp2a5 Uqcrq Sprr2g Calm4 Epcam Tmem45a Skap2 Hprt1 Hbb-y
Csn1s1 Ugt1a10 Tgtp1 Rpl5 Cd9 Lmo7 Saa3 Anxa1 Alox12e H2af-ps2 Gm11847 Cxcl9 Rsrp1 Rpl21 Gsto1 AI506816 Apoa1 Psma6 Reg3g Fam3d Serpina3g Defa20 Atp5f1a Hspa1a Cyp2b19
GM19491 Pgrmc1 Cxcl1 Stx4a Klk1b22 Ndufs2 Cd52 Srsf5 Ier2 Serpinb6a Npm1 Rptn

Gene set: Aire KO mouse GSE2585 sample 273
Study: GSE2585
